Gene set: CPC020 MCF7 24H-BRD-K71926323-10.0
Species: Homo sapiens
Database: Enrichr library LINCS L1000 Chem Pert
Set type: genes differentially expressed after treatment with a drug or compound
Resource: https://clue.io/

Up-regulated or higher (9):
- ARSD (arylsulfatase D)
- GPAA1 (glycosylphosphatidylinositol anchor attachment 1)
- ITGB4 (integrin subunit beta 4)
- KCNK15 (potassium two pore domain channel subfamily K member 15)
- NPM1 (nucleophosmin 1)
- NRTN (neurturin)
- TM9SF1 (transmembrane 9 superfamily member 1)
- ULK2 (unc-51 like autophagy activating kinase 2)
- ZNF329 (zinc finger protein 329)

Down-regulated or lower (5):
- AHNAK (AHNAK nucleoprotein)
- ARL6IP4 (ARF like GTPase 6 interacting protein 4)
- BET1 (Bet1 golgi vesicular membrane trafficking protein)
- CD55 (CD55 molecule (Cromer blood group))
- STAMBP (STAM binding protein)
